CPC014 MCF7 24H-s1205-10.0
Homo sapiens, Enrichr library LINCS L1000 Chem Pert

Set type: genes differentially expressed after treatment with a drug or compound
Resource: https://clue.io/

Up-regulated or higher (124):
- ACAA2 (acetyl-CoA acyltransferase 2)
- ACSBG1 (acyl-CoA synthetase bubblegum family member 1)
- ADAM17 (ADAM metallopeptidase domain 17)
- ADGRE5 (adhesion G protein-coupled receptor E5)
- AGER (advanced glycosylation end-product specific receptor)
- ALDH3A2 (aldehyde dehydrogenase 3 family member A2)
- APOA1 (apolipoprotein A1)
- ARHGAP19 (Rho GTPase activating protein 19)
- ASAP2 (ArfGAP with SH3 domain, ankyrin repeat and PH domain 2)
- ATP11B (ATPase phospholipid transporting 11B (putative))
- ATP6V0A1 (ATPase H+ transporting V0 subunit a1)
- BCL6 (BCL6 transcription repressor)
- CA5BP1 (carbonic anhydrase 5B pseudogene 1)
- CAPN10 (calpain 10)
- CARD8 (caspase recruitment domain family member 8)
- CBLL1 (Cbl proto-oncogene like 1)
- CCL17 (C-C motif chemokine ligand 17)
- CD55 (CD55 molecule (Cromer blood group))
- CDC14A (cell division cycle 14A)
- CEP68 (centrosomal protein 68)
- CHD8 (chromodomain helicase DNA binding protein 8)
- CLU (clusterin)
- CNOT6 (CCR4-NOT transcription complex subunit 6)
- CNPPD1 (cyclin Pas1/PHO80 domain containing 1)
- COPE (coat protein complex I subunit epsilon)
- COPZ1 (coat protein complex I subunit zeta 1)
- COX5A (cytochrome c oxidase subunit 5A)
- CTNNA1 (catenin alpha 1)
- CYBB (cytochrome b-245 beta chain)
- CYP1A2 (cytochrome P450 family 1 subfamily A member 2)
- DKFZP434A062 (uncharacterized LOC26102)
- DLGAP1 (DLG associated protein 1)
- DTNA (dystrobrevin alpha)
- DTX2 (deltex E3 ubiquitin ligase 2)
- EAF2 (ELL associated factor 2)
- EIF3J (eukaryotic translation initiation factor 3 subunit J)
- ELF4 (E74 like ETS transcription factor 4)
- ENSA (endosulfine alpha)
- EPS8L2 (EPS8 signaling adaptor L2)
- FGFR3 (fibroblast growth factor receptor 3)
- FOXM1 (forkhead box M1)
- GYG2 (glycogenin 2)
- H2BC8 (H2B clustered histone 8)
- HAVCR1 (hepatitis A virus cellular receptor 1)
- HAX1 (HCLS1 associated protein X-1)
- HBB (hemoglobin subunit beta)
- HNRNPA3 (heterogeneous nuclear ribonucleoprotein A3)
- HRC (histidine rich calcium binding protein)
- HSPG2 (heparan sulfate proteoglycan 2)
- HTR3A (5-hydroxytryptamine receptor 3A)
- HUNK (hormonally up-regulated Neu-associated kinase)
- HUS1 (HUS1 checkpoint clamp component)
- ICA1 (islet cell autoantigen 1)
- ID4 (inhibitor of DNA binding 4)
- IDH3B (isocitrate dehydrogenase (NAD(+)) 3 non-catalytic subunit beta)
- IDH3G (isocitrate dehydrogenase (NAD(+)) 3 non-catalytic subunit gamma)
- IFNW1 (interferon omega 1)
- IFT122 (intraflagellar transport 122)
- IGF2R (insulin like growth factor 2 receptor)
- IGFALS (insulin like growth factor binding protein acid labile subunit)
- IL22RA1 (interleukin 22 receptor subunit alpha 1)
- IQCH (IQ motif containing H)
- ITCH (itchy E3 ubiquitin protein ligase)
- ITGA2B (integrin subunit alpha 2b)
- JUN (Jun proto-oncogene, AP-1 transcription factor subunit)
- KAT8 (lysine acetyltransferase 8)
- KIF15 (kinesin family member 15)
- KNL1 (kinetochore scaffold 1)
- LDLRAP1 (low density lipoprotein receptor adaptor protein 1)
- LIMCH1 (LIM and calponin homology domains 1)
- LMF2 (lipase maturation factor 2)
- MIA2 (MIA SH3 domain ER export factor 2)
- MICOS10P1 (MICOS10 pseudogene 1)
- MPP3 (MAGUK p55 scaffold protein 3)
- MTCL1 (microtubule crosslinking factor 1)
- NOP14-AS1 (NOP14 antisense RNA 1)
- NOS2 (nitric oxide synthase 2)
- NOTCH2 (notch receptor 2)
- NPAS2 (neuronal PAS domain protein 2)
- NPM1 (nucleophosmin 1)
- NPM3 (nucleophosmin/nucleoplasmin 3)
- NR2E3 (nuclear receptor subfamily 2 group E member 3)
- NR4A2 (nuclear receptor subfamily 4 group A member 2)
- NRP1 (neuropilin 1)
- NRSN2 (neurensin 2)
- NTRK2 (neurotrophic receptor tyrosine kinase 2)
- P2RY2 (purinergic receptor P2Y2)
- PCMT1 (protein-L-isoaspartate (D-aspartate) O-methyltransferase)
- PDGFRA (platelet derived growth factor receptor alpha)
- PLEKHH3 (pleckstrin homology, MyTH4 and FERM domain containing H3)
- PLPBP (pyridoxal phosphate binding protein)
- PMEPA1 (prostate transmembrane protein, androgen induced 1)
- PPAN (peter pan homolog)
- PPFIBP2 (PPFIB scaffold protein 2)
- PPIA (peptidylprolyl isomerase A)
- PPIB (peptidylprolyl isomerase B)
- PPID (peptidylprolyl isomerase D)
- PPP2R5D (protein phosphatase 2 regulatory subunit B'delta)
- PRAMEF11 (PRAME family member 11)
- PRPF18 (pre-mRNA processing factor 18)
- PRPSAP2 (phosphoribosyl pyrophosphate synthetase associated protein 2)
- PTMA (prothymosin alpha)
- PTN (pleiotrophin)
- PTPRC (protein tyrosine phosphatase receptor type C)
- PVR (PVR cell adhesion molecule)
- RADX (RPA1 related single stranded DNA binding protein, X-linked)
- RASGRP2 (RAS guanyl releasing protein 2)
- RENBP (renin binding protein)
- SCYL3 (SCY1 like pseudokinase 3)
- SNHG32 (small nucleolar RNA host gene 32)
- SYNRG (synergin gamma)
- TAF1D (TATA-box binding protein associated factor, RNA polymerase I subunit D)
- TBC1D1 (TBC1 domain family member 1)
- TCF12 (transcription factor 12)
- TEAD3 (TEA domain transcription factor 3)
- TGFB2 (transforming growth factor beta 2)
- TP53AIP1 (tumor protein p53 regulated apoptosis inducing protein 1)
- UCP3 (uncoupling protein 3)
- ULK2 (unc-51 like autophagy activating kinase 2)
- ZFAND5 (zinc finger AN1-type containing 5)
- ZWILCH (zwilch kinetochore protein)
- ZWINT (ZW10 interacting kinetochore protein)
- ZXDB (zinc finger X-linked duplicated B)
- ZXDC (ZXD family zinc finger C)

Down-regulated or lower (191):
ATP6V1D, JADE2, FTCD, DNALI1, AGRP, AOAH, SMNDC1, ERAP1, CCND3, ANXA11, CARMIL1, PTGS1, ESRRA, ZNF586, ATP2C1, MYL9, FEZ2, DNAJA3, DIAPH2-AS1, GNA12, NOSIP, STAT5B, ARID5B, GGTLC2, HIKESHI,
BAD, ARIH2, EEF1D, POP4, DENND3, SLC25A14, PCM1, HLF, FLNB, GRB10, RAB27A, ELK4, SOX11, FKSG49, ADCY10, ACAT1, FGFR2, DSCR4, BCAT2, CAT, TASOR2, AP3S2, SPAG7, ABCG1, FBRS,
ADCK2, DEGS1, RHOV, ACTG1, USP14, ISOC1, CD2BP2, CNIH1, HAND2, ATXN3L, BAHD1, CD4, CMKLR1, EPB41L1, CCHCR1, CENPM, ATXN7L1, NALF2, DYNLL1, BTG3, ANKRD36BP2, GRIN2C, GJB1, TMCO1, AUP1,
ARL6IP4, ASGR2, DNAH17, CENPN, B4GALT1, DUS2, GFER, ATP9A, PPAT, DDX19A, APOB, PRB1, ANXA5, GPX7, EPHA3, ARHGAP28, HADHB, EXOC3, RAC2, EDNRB, ICAM3, NNT, BRCA2, FDFT1, CRB1,
ASB1, CHMP6, COPB2, DNAJC4, ACRV1, CASP3, ARG2, ADGRG3, CAPRIN1, CYP20A1, HEBP1, DEFB1, GPATCH2, IFNA2, DNAH3, ARAP2, HSPH1, CASKIN2, INPP1, ABCD2, LRRC15, CA12, ACTC1, OXA1L, CACNB3,
EIF4A1, DLEU1, ADCY1, CES3, CLN3, BABAM2, MNAT1, FAM193A, TSPAN3, CD3G, CHD3, AGK, CD86, CCNT2, PHGDH, ARHGAP25, ANKRD55, CALCRL, CNOT4, ATP2A3, COPZ2, CD80, DAXX, SORBS3, MELK,
ABLIM1, KAT6A, GGA1, CTNND1, ARRB2, HTATSF1, HLTF, HROB, DAP, RAB3GAP1, BASP1, LIPA, PSMD2, CEP112, RTL10, DECR1, ADGRB1, CPSF1, APBB2, CLCN7, ASMT, ALDOC, CD180, PVRIG, ELF5,
EDA, ATP5MG, CCT8, JMJD6, FOXC2, HTR3B, EIF2B1, FKBP4, CLEC16A, TMEM97, ADAM10, DSP, TIMP2, CALM1, PRDX6, GPD2
